Organism: Mus musculus
Source: Enrichr library RNAseq Automatic GEO Signatures Mouse
Set type: genes differentially expressed between conditions of a GEO RNA-seq study

Up-regulated or higher (250):
Abcg1, Uqcr10, Fignl1, Zbp1, Csf2ra, Klf10, Plin2, H2bc4, Tpm4, Pitpna, Anxa2, Abca1, Emp3, Lpl, Ap2s1, Fxyd5, Fn1, Ethe1, Crip1, Rpa2, Myl12a, Nes, Sae1, Pabpc1, Slc2a6,
Hmgb2, Pla2g7, Nrdc, H1f2, Gclm, Cd52, Kif15, Ifi205, Ube2l3, Pgd, Banf1, Tubb4b, Fen1, Pgk1, Hcfc1r1, Niban2, Ikbke, Prdx1, Adcy3, Cndp2, Tcf19, Usp5, Gapdh, Ckap2, Ahcyl1,
Parp12, Bub1b, Incenp, Mcm6, Sgo2a, Ifi204, Egr1, Atp5mj, Lilrb4a, Iqgap1, Ccl12, Sdc3, Hdgf, Il1b, Irf7, Prr5l, Mcm4, Ckap2l, Lipa, Tmem205, G6pdx, Pilra, Ap1s1, Cox5b, Tpx2,
Mt1, Prim1, Cit, Epsti1, Cfl1, Ifit3, Cst7, Ifi209, Stom, Slc7a11, Gm10705, Bnip3, Tnfaip8l1, Actb, Axl, Tgfbi, Aprt, Klc4, Gstm1, Rac2, Rab7b, Srxn1, Esco2, Smc2, Ccl2,
Akr1a1, Aldh2, Trim37, Rhbdf2, Sqstm1, Asf1b, Dhrs1, Capzb, Mis18bp1, Tfec, Il18bp, Ctsb, Fgr, Rrm1, Lig1, Arap1, Hells, Uhrf1, Cep55, Ninj1, Gm7336, Plaur, Marcksl1, Dtl, Hmox1,
Pgam1, Gm10177, Csf1, Slc48a1, Kif20a, Igf1, Haus8, Ube2c, Prelid1, Eno1, Racgap1, Tk1, Vim, E2f1, AI607873, Gla, St13, Cd5l, Tubb5, Atf3, Aldoa, Mcm5, Ybx1, Slc40a1, Septin8,
Tpi1, Bag1, Ftl1-ps1, Atp5f1d, Usp1, A530064D06RIK, Romo1, Stmn1, Efhd2, Txnrd1, Apoc1, Brip1, E2f8, Rab31, Ifi30, Stag3, Gpnmb, Bax, Ccl3, Gpx3, Xaf1, Entpd5, Ucp2, Nusap1, Ccnb1,
Txn1, Ifit2, Pkm, GM20390, Anxa5, Mif, Usp18, Rad51ap1, Dtnbp1, S1pr1, Oasl2, Taldo1, Pkmyt1, Anp32b, Ap2m1-ps, Cenpm, Cyb5r3, Lgals3, Tuba1c, Gas2l3, Cryba4, Mrpl54, Prc1, Cpd, Ldha,
Sod1, Capg, Gde1, Cdk1, Ftl1, Dlgap5, Rtp4, Fabp5, Cdkn2c, Shcbp1, Ifi27l2a, Cdkn1a, Map2k3, Cstb, Oas1a, Birc5, Knl1, Siglec1, H1f0, Ier3, Rex1bd, Cenpe, Il2rg, Rspo1, Necap2,
Pepd, Plk1, Ap2m1, Cfdp1, Top2a, Gpi1, Mcm7, Tnf, Pbk, Atosb, Htra3, Tfdp1, Calm3, Isg15, Atox1, Fam120a, Ctla2b, Cdc25c, Blvrb, Lmna, Gm15501, Edf1, Efcab11, Rrm2, Stat1

Down-regulated or lower (250):
Abhd15, Abraxas2, Acer3, Adamts16, Adora3, Adrb1, Adrb2, Agmo, AI467606, Akirin2, Aldoc, Ang, Ankrd10, Asah1, AW209491, B4galt4, BC017643, Bend6, Bet1l, Bfar, Brd10, Btg1, Btg2, C5ar2, Calcrl,
Caml, Cask, Ccl9, Ccng2, Ccnq, Ccr5, Cd14, Cd164, Cd300a, Cd34, Cd37, Cd80, Cd81, Cd82, Cdc42ep4, Cdkn1c, Cebpd, Cept1, Cfl2, Cgrrf1, Chka, Clec4a2, Cmtm8, Cnot8, Cnppd1,
Cops4, Cplx3, Crbn, Creb3, Crebrf, Crlf3, Cst3, Ctc1, Ctso, Ctss, Cyb561a3, Cyp4f13, Cyp51, Cyria, Cysltr1, Dennd2c, Dennd6a, Dguok, Dhrs7, Dipk1a, Dnajb9, Dnajc28, Dusp6, Ebp, Eeig2,
Emc3, Endod1, Esr1, F11r, Fcgr2b, Fcho2, Fcrl1, Fdft1, Fmo1, Fzd4, Gal3st4, Gcnt2, Gfm2, Gm14519, Gm42785, Gpm6a, Gpr146, Gpr183, Gpr34, Gtf2h2, H2-DMa, H2-Oa, H2-Ob, Hebp1, Herpud1,
Hexb, Hnmt, Hpgd, Ifnar2, Ifngr1, Inka1, Itpripl1, Jam2, Jam3, Jun, Kcnd1, Klf3, Klf7, Klhdc8b, Klhl7, Krr1, Laptm4b, Letmd1, Lifr, Liph, Lpar6, Lpcat1, Lpcat2, Lpxn, Lrba,
Ltc4s, Marchf1, Mbnl2, Mboat7, Med12l, Mettl18, Mknk1, Mmachc, Mgat1, Msmo1, Mtdh, Myadm, Myo1b, N4bp2l1, Naa16, Narf, Ndfip2, Nr3c1, Numb, Otud1, Otulinl, P2ry12, P2ry13, Pacc1, Pcmtd2,
Pcp4, Pde4b, Pgcka1, Pak1, Pla2g15, Plpp1, Pnp, Pnrc1, Pofut4, Ppcdc, Prkab1, Pros1, Pttg1ip, Rab20, Rab3ip, Rcn2, Rcsd1, Retreg1, Rgs2, Rhob, Rhobtb1, Rhoh, Rnase4, Rnf13, Rnf130,
Rnf139, Rnf167, Rsrp1, Samsn1, Saraf, Sc5d, Selenos, Serinc3, Serpinf1, Sgk1, Sigmar1, Slamf6, Slamf8, Slc16a6, Slc29a1, Slc2a5, Slc44a2, Slc49a4, Slc72a1, Slco4a1, Snhg11, Son, Sqle, Ssbp2, Ssh2,
St3gal5, St3gal6, Stard3, Sting1, Stk17b, Stmn3, Susd3, Syngr2, Tasor, TAZ, Tceal1, Tchp, Tgfbr1, Tm9sf2, Tmem119, Tmem135, Tmem185b, Tmem204, Tmem273, Tmem43, Tmem50a, Tmem50b, Tnfrsf17, Tnfsf13b, Tor1a,
Tppp3, Traf5, Trim65, Tsc22d3, Tspan13, Tspan14, Tspan33, Txnip, Upk1b, Usp2, Utp23, Vezf1, Vsir, Wdr20, Wdr44, Wdr77, Wsb1, Xbp1, Yipf4, Ywhah, Zdhhc20, Zfp146, Zfp267, Zfp280d, Zkscan14

Set: Temporo-Spatial Distribution Oxygen-Induced Retinopathy GSE132731 1
Study: GSE132731
